# CPC014 PC3 24H-hy-50767-10.0

Organism: Homo sapiens
Source: Enrichr library LINCS L1000 Chem Pert
Set type: genes differentially expressed after treatment with a drug or compound
Resource: https://clue.io/

Up-regulated or higher (24):
ACOX1, AURKA, BTF3P11, CARD10, CCHCR1, CD164, CDKN2D, DBI, DCAF11, ETF1, FRMPD1, IL27RA, KDM4A, MARS1, MRM1, NEU2, NRP1, PREPL, PRG4, PTPRC, RANBP9, RPAIN, TOR1AIP1, WASHC3

Down-regulated or lower (18):
DEGS1, EIF4EBP1, STAT5B, DAXX, TIMM17B, DNAJC4, CD86, BABAM2, RPN1, DRAP1, ASS1, TNFRSF4, TRMT5, HROB, ASB1, ADRB3, OXCT1, C2CD2
